CRHBP
Homo sapiens, Harmonizome dataset LINCS L1000 CMAP CRISPR Knockout Consensus Signatures

corticotropin releasing hormone binding protein. Corticotropin-releasing hormone is a potent stimulator of synthesis and secretion of preopiomelanocortin-derived peptides. Although CRH concentrations in the human peripheral circulation are normally low, they increase throughout pregnancy and fall rapidly after parturition. Maternal plasma CRH probably originates from the placenta. Human plasma contains a CRH-binding protein which inactivates CRH and which may prevent inappropriate pituitary-adrenal stimulation in pregnancy. [provided by RefSeq, Jul 2008] (NCBI Entrez Gene Database, 1393)

Link: https://ncbi.nlm.nih.gov/gene/1393
Set type: gene perturbation
Association: gene-gene associations by differential expression of gene A following perturbation of gene B
Measurement: gene expression by L1000 assay

Increased expression (250):
CA2, DNAJA3, SLC38A1, BMP4, PAN2, HSPB1, WDR7, POLR2I, CXCL9, GREM1, IL7R, HMOX1, EIF5, CDKN1A, L1CAM, MT1H, BIK, POU2AF1, BANK1, ZNF91, F2RL1, MT1G, TSC22D1, MT1X, GULP1,
COL10A1, RAP1GAP2, BIRC3, CHAC1, SLC31A2, RAB11FIP1, CSGALNACT1, BMP2, CD55, LY75, CXCL13, ATP6V0B, ETS2, ALCAM, SGK1, EREG, KRT7, MICAL2, KLF5, HSPA1A, MRPL18, SLC35A3, ERLIN2, PLXNB2, KLF6,
FOXO1, XIC, PPP3CA, SDC4, ARL14, TNIP1, RAD23B, MT2A, MTUS1, MAP7, TAP1, RRAGC, MT1F, ANXA3, RFC5, HIRA, HSPA6, MT1HL1, CTSS, CCR7, PIK3IP1, BID, MYRF, IFRD2, LGALS13,
KYNU, RHOF, TCP1, ADGRE5, TFF1, HBB, BTG2, SST, VEGFC, COL11A1, STON1, BLNK, SLC39A8, SOCS2, SOCS1, NEAT1, POLDIP2, FXYD5, NFKBIA, ARNT2, AREG, XK, IL15, GPA33, ELANE,
HHEX, FGFR2, SLC7A11, IDE, ATP2A3, PRPS2, HSPH1, MBD2, CRK, CCND3, CITED2, MAP1LC3B, GM2A, SLC2A1, CD40, FKBP5, SLC1A1, MVP, TFRC, C3orf52, INHBA, CD36, HMGCS2, OSBPL10, CCL19,
DYRK2, FHIT, SRD5A1, CD27, SYT1, GUCY2C, ATF3, PYGB, TIMM9, NDC1, CIRBP, SULT1A1, GPX2, MAGEA4, ERAP2, DUSP4, DNAJB1, FOXE1, CXCL10, P2RX5, BAX, ID1, RGS13, ADD3, PSAP,
SLC38A2, ZNF430, PDK4, LGALS4, DOCK9, PLPBP, CDH17, RAB29, GPI, BCL2A1, NMU, GSTP1, PSCA, TXNL1, PRSS3, PABPC4, FZD6, SERPINB5, NEFM, NQO1, HBD, MT1E, TNS3, IKZF1, CNN2,
GNPTAB, ACOT9, COTL1, GALNT14, FBXO11, KRT81, ITK, NCK2, DDB2, ADAMDEC1, ACOT7, ATG101, NIT1, HECA, GCH1, ZNF281, ATOX1, RIPOR2, CDH13, TBC1D9, MPO, IRS2, SPR, ISG20, EFNA1,
FA2H, CYTIP, U2AF1, CTTN, AHSA1, PDE2A, RTCA, NVL, P4HA2, SKAP2, CD44, ASS1, AKAP12, WDR13, AOPEP, AHSP, CDR2, LINC00623, FLII, MYC, CD72, TGDS, RIPK2, ZFPM2, ELF1,
ENPP2, SELE, LRRC41, HCCS, PAX5, HOXB6, TTLL12, KLF4, ZNF273, CXCR5, ORC1, ABHD3, PACS2, EIF4EBP1, ZBED2, IL6ST, DSE, PPIF, HSPD1, FTH1, CLDN8, LXN, SLC30A1, MS4A1, MTIF2

Decreased expression (250):
SSBP2, HOPX, RPS4Y1, LGR5, IFI44L, SCD, ZIC1, AQP3, GNAS, SELENOP, SCGB1D2, GRIA2, CNN3, KDM5D, EIF1AY, IFI6, BCHE, PTN, TACSTD2, CHI3L1, MEIS2, AGT, IGFBP5, LGALS1, ALDH1A2,
COLEC12, TNC, CFI, RTN2, PSMD10, SMYD3, HNMT, CP, PCOLCE2, C1R, LRIG1, FRZB, SPINK2, A2M, GSTA4, APOC2, ID4, PRUNE2, PAMR1, RNASE1, HMGB3, COL3A1, SNX7, RNF167, MANSC1,
TIMP3, FABP7, LPCAT1, GPX3, C1S, ZNF22, IFITM1, IFIT1, SFN, HLA-DQA1, COL21A1, TMEM45A, JUND, CD300A, KRT23, ARHGDIB, EFEMP1, IFITM2, NFATC3, PLTP, COL1A2, ARID4A, ELOVL5, FKBP11, IFI44,
TKTL1, SRGN, PDGFRA, RAMP1, AMACR, NDP, DLK1, IL17RB, PTP4A3, ATXN1, ITM2A, PCLAF, SDHAF3, MEIS1, ALDH1A3, SPRY1, CES1, GSTT1, CEACAM1, MSX1, LY6E, DDX3Y, CNTN1, SCGB2A2, PI3,
TYROBP, MMP1, DMBT1, FAM8A1, GNLY, ADO, SQLE, CAMK1, PLPPR1, COL4A5, PSIP1, HP, HPGD, MPPED2, DAB2, RCBTB2, ACP6, ENPP4, MOXD1, MKNK1, PALMD, SELENOF, TGFBR3, PLS1, MGP,
KANK2, EMP1, ALDH4A1, BATF3, SPRED2, CEP15, SUB1, S100A2, SLC47A1, DACH1, ALDH3A2, BNIP3, TEX30, CCR1, PAM, NR2F1, GFAP, KRT5, NDUFB6, CPM, SKP2, BBOX1, RBPMS, ANP32E, NES,
RNPS1, LGR4, ALDH3A1, ADGRL2, DPYD, LUC7L3, PLSCR4, TUBB2A, ATP1A2, PAGE4, NUSAP1, CRY1, LIMA1, ANGPT1, PAPSS1, PTCH1, NMB, CCL4, HABP2, AMH, HMGCS1, SGMS1, NRN1, GLRB, STAB1,
CDO1, ALOX5AP, ENO2, PDLIM3, TMED7, DOK5, SPARC, AGTR1, ABHD6, LAMC1, GPM6A, DMPK, SNCAIP, IFI27, USP18, CDK2, FSTL1, CETN2, S100A7, DENND2B, FXYD1, CDKN2A, HNRNPH2, RGS2, ST3GAL6,
LYN, ATP1B2, PLAAT4, LTF, BCAT1, VTCN1, NDRG2, NELL1, CDH2, MLEC, SERPINB2, EFHD1, ISG15, FAM234B, DEFB1, CHI3L2, MFAP4, MS4A4A, RGL1, CRYL1, NOVA1, SRC, SCGB2A1, FASN, CD99,
TSPAN12, CXCL14, JAKMIP2, REG3A, SKP1, NCKAP1, GJA1, MUC16, SERPING1, COL6A2, ATP2B4, SEPTIN10, ANXA5, RHOA, TCF12, CDC42EP4, AKR7A2, MSN, F3, NPAS3, FCER1G, LPAR6, E2F2, BIN1, CCL2
